Valproic Acid-235 mg/kg in Water-Rat-Kidney-1d
Rattus norvegicus, Enrichr library DrugMatrix

Set type: genes differentially expressed in rat or human cells and tissues after a compound
Resource: https://ntp.niehs.nih.gov/drugmatrix/

Up-regulated or higher (312):
Abca2 Abtb2 Acaa1b Acaa2 Acadl Acox1 Acsl1 Acsm2 Acta2 Adh1c Adtrp Ak2 Ak3 Anpep Apoe Arf5 Arhgap11a Arpc1a Aspg Atp5f1c Atp5f1d Atp5mc1 Atp6v0b Banf1 Bcap31
Bdh2 Brd2 Brpf1 Bsg C10h5orf15 C20h6orf136 C5h1orf210 Ca2 Calm3 Camk2n1 Camta2 Canx Ccn2 Ccna2 Ccr5 Cd63 Cdhr5 Cdk1 Cdk19 Cdkn2c Cdv3l1 Cela1 Ces1c Cfl1 Chd1l
Chek1 Chmp6 Chpt1 Cib1 Cks2 Clta Cltc Cltrn Cmbl Cmpk1 Cmss1 Col4a1 Comt Copa Copg1 Cotl1 Cox5a Cpq Crat Crtap Cryab Csrp1 Cstb Ctdsp1 Ctsh
Cubn Cxcl12 Cyb5a Cycs Cyp1a1 Cyp2e1 Cyp4b1 Dazap1 Dctpp1 Dcxr Ddx27 Decr1 Degs1 Dgkg Dnaja2 Dohh Dpp7 Dstn Dusp11 Dusp2 Echs1 Eci3 Egf Eif3a Eif4a1
Emc3 Erp29 Etfb Ethe1 Exosc2 Ezr Fam120a Fbp1 Fbxl5 Fez2 Fgf9 Fh Folr1 Fth1 G0s2 G6pc1 Gal Galnt11 Gatad2b Gatm Gdi2 Ggh Ghdc Glb1 Glmp
Gpx3 Gstp1 H2ax Hadh Hand1 Haus4 Hcfc1r1 Hexa Hfe Hibadh Hipk2 Hmgb1 Hmgb2 Hmgn1 Hnmt Hnrnpa1 Hnrnpf Hnrnpk Hoga1 Hspa5 Hspe1 Hypk Ibsp Id3 Idh3a
Igfbp3 Igsf11 Isoc2b Katnbl1 Kcna2 Kdelr1 Klk1b3 Kmt5a Lamp1 Lamp2 Ldhal1 Ldhb Lrp2 Lyz2 Lzts2 Map2k5 Mapre1 Marchf6 Mbd6 Mgll Mgp Mgst1 Micos10 Mif Mki67
Mpst Mrps5 Mtarc1 Mtch2 Myh9 Ndrg1 Ndufb10 Nherf1 Ninj1 Nipsnap1 Nme1 Nop10 Npm1 Nrep Nudt4 Oxa1l Pabir1 Pcbp1 Pck1 Pdcd6 Pdk2 Pebp1 Perp Pgk1 Pgrmc1
Pkd2 Pklr Plekhb2 Ppif Ppp1cc Ppp2ca Ppp2r1b Prc1 Prdx1 Prlr Prph Prpsap2 Prxl2b Psma1 Psma4 Psmc1 Rab11b Rab3ip Rab5if Rabep1 Racgap1 Ran Rbp1 Ren Rida
Rnasek Rnf5 Rpl10 Rpl10a Rpl23 Rpl29 Rpl39 Rpl6 Rps10 Rps11 Rps17 Rpsa Rrp7a S100b Sdcbp Sdhd Selenop Selenow Sephs2 Serpini2 Setd1a Slc16a1 Slc22a18 Slc25a10 Slc25a3
Slc27a2 Slc3a2 Slc4a4 Slc7a12 Slc7a9 Slk Smad5 Snrpb Snx3 Sod2 Son Spc24 Spp1 Srrm2 Srsf11 Srsf5 Stmn1 Stmp1 Suclg1 Tagln Tagln2 Tarbp2 Tent2 Tgm2 Thnsl2
Timcc Tmbim6 Tmed2 Tmem176a Tmem205 Tmem252 Tnc Tnfsf12 Tns1 Tomm20 Tpcn1 Tpm4 Tpt1 Tram1 Trappc1 Trappc6a Trim28 Trir Tsc22d1 Tst Tubb4b Tubb5 Uap1l1 Ubqln4 Umod
Urgcp Usp40 Vps51 Wbp2 Wwc2 Xylb Ybx1 Yrdc Zfand6 Zfp541 Zfp746 Zmynd8

Down-regulated or lower (288):
Cdc50a, Tmem183a, Plod2, Pttg1ip, Tprg1l, Rpp14, Tsen34, Fdx2, Mrps7, Lyve1, Nedd8, Cr1l, Gstt3, Ppp2r5c, Ccl6, Fahd2a, Dnajc15, Lypla2, Irf7, Gss, Alad, Carhsp1, Ndufaf8, Dync2i1, Tjp1,
Pcolce, Txnip, Mdh2, Vamp5, Slc25a30, Osgin1, Clns1a, Rps8, Mrps33, Wdr13, Uba2, Acy1, Flna, Pmpca, Cisd1, Parp16, Itpa, Tff3, C13h1orf116, Fbxo9, Slc22a1, S100a4, Pyroxd2, Ube2z, H1f0,
Slc35c1, Popdc2, Atp5f1a, Eef2, Capg, Nit1, Echdc1, Nfe2l2, Acsl4, St3gal6, Pgam1, Vdac3, Cul3, Cdipt, Tmem204, Sostdc1, Tspan12, Pgcka1, Mrpl28, Calb1, Pnp, Retsat, Hnrnpm, Glul, Btbd1,
Uqcc2, Eif4g2, Tbca, Dennd4b, Ppp1r1a, Sod1, Rbbp7, Sf3b2, Upb1, Map4k3, Acp2, Nlgn2, Gucy1b2, Atg101, Pacc1, Rnpep, Vim, Gpx8, Hmga2, Mims1, Dek, Kti12, Cd74, Sparc, Sumf2,
Dst, Use1, Clk4, Sar1b, HIAT1, Slc30a6, Slc35b3, Uqcrc2, Klc1, Ctla2a, Snw1, Pmvk, Copb2, Rab17, Lman1, Ostf1, Adamts1, Haao, Eif5, Alcam, Cox19, Thap3, Timm8a1, Manba, Stip1,
Adprs, Rps15, Ptges2, Anapc5, Rpl32, Xpo7, Commd8, Defb1, Ankrd10, Dram2, S100a16, Psmc2, Mllt10, Txn1, Sumo3, Yipf5, RGD1564906, Dnpep, Atp6v1a, Dus1l, Ivd, Atp5mc3, Fbln5, Glod5, Scnm1,
Cnn3, Skap2, Tspan3, Tacr1, Tmem14c, Sptbn1, Rps20, Pccb, Serbp1, Trim35, Inhbe, Khk, Tcp1, Immt, Taldo1, Arl2bp, Pitpnb, Atp6ap2, Lrpap1, Gsta3, Cops4, Sert1, Arid2, Zdhhc16, Bri3,
Dmgdh, Atp6v1c1, Tgoln2, Vegfa, Dis3l, Tmed9, Ap2m1, LOC103690178, Tyrobp, Fam91a1, Rab29, Tfam, Chmp5, Rnf19a, Pecr, Nap1l4, Tuba1b, Mpc1, Park7, LOC302085, Nf1, LOC690109, Scp2, Ankmy2, Iah1,
Atp5mc2, Pah, Sub1, Dpp4, Rps3a, Akr7a3, Pnrc1, Bnip3l, Dusp7, Brox, Ctnnal1, Mogs, Pgap6, Dcn, Furin, Ctsf, Rpl12, Ubl3, Macrod1, Anxa1, Fem1b, Odc1, Hrg, Urod, Tmem50a,
Ahcy, Phb2, Mrpl16, Psme1, Spp2, Rbis, Cryz, Papss1, Mtarc2, Hbs1l, Tmed7, Entpd4, Hddc3, Adora3, Adora1, Slc17a5, Cnppd1, Grn, Igfbp5, Hao2, Akr1b1, Gbe1, Gpm6a, Slc19a1, Mrpl15,
RT1-DMb, Gnmt, UGT1A6, Ldha, Osbpl9, Echdc2, B3galnt1, Arl6ip5, Acss2, Pth, Plcg1, Tmem256, Gsta2, Gc, Ltap1, Cox14, Churc1, Itm2c, Msl2, Dync1li2, Cdc42, Ndufb11, Fbxw5, Bkgd, Stt3b,
LOC494529, Sult1c2a, Atp1b1, Ncbp1, Rac1, Lmbrd1, Laptm4b, Ndufb5, Agxt2, Enpep, Atp5po, Ndufb8, Emc10
